Organism: Homo sapiens
Source: Enrichr library Old CMAP
Set type: genes differentially expressed after treatment with a drug or compound
Resource: http://www.broadinstitute.org/cmap/

Up-regulated or higher (100):
RCAN1, DNAJA1, LDLR, MORC4, TUBGCP3, CSRP2, SNX3, BICD1, AKR1C1, SERPINH1, DHRS2, ME1, INSIG1, ABHD3, PCYT1A, MARCHF7, ATP2C1, CHORDC1, SH3BGR, DIP2C, BAG3, AKR1C3, MT1F, NKRF, LRIF1,
HSPE1, BRF2, BAG2, PPM1E, SPR, ABCB6, MLLT11, MOK, HSPA1L, ATXN1, AHSA1, RNGTT, CD55, JMJD6, HSPA6, NAP1L2, PPID, CASP7, KLK6, GADD45A, STIP1, DDIT4, HSPA4, P4HA2, DNAJB1,
UBE2B, ARMC8, MBOAT7, HMOX1, SLC12A7, UBR2, MICB, ASNS, CACYBP, HSPH1, ARG2, HSPA1A, MUM1, NCKAP1, SAT1, RABGGTB, RB1CC1, ABHD4, FLJ42627, AKR1C2, DNAJB6, FGFR2, CDC42BPA, MRPL18, TRMT11,
MT1G, HIKESHI, GPX3, CCNG2, GTF3C3, DNAJB4, OSBPL1A, DNAJB2, NPM3, ZNF227, TES, PRNP, METTL16, SOAT1, TXNIP, BMP4, SNAP23, SLC7A11, HSPA4L, PDS5A, TSPYL4, MED1, AZI2, SLC5A3, RPS2

Down-regulated or lower (100):
ACKR3 ANKZF1 AOPEP AP1G2 ARHGAP12 ASPSCR1 BACE1 BATF BIK BMERB1 BRPF1 CALHM2 CDKN1A CDR2L CIAO3 CLDN9 CNNM4 CNP CSTF3 DBNDD1 DDX31 DIP2A DSN1 EGR3 EPN3
ERI3 EXTL2 FAM193B FAM86C1P FOXC1 FOXJ2 FRAT2 FZD4 GBA1LP GCHFR GPR19 GPRC5C HECA HOXC11 HYAL2 ID1 IER2 INAVA INF2 INTS6 IP6K1 IRX5 ITPRID2 JUNB KLF10
KLHL26 KLHL27 LOC171220 LOC646808 MNT MNX1 MTARC1 MYC NABP2 NDUFB3 NFKBIA NME7 P2RX5 P2RY2 PCSK7 POLR3E PPOX PPP2R1A PPRC1 RAPGEFL1 RGS16 RHBDF2 RIC8B RLIG1 RPUSD2
RRP9 SIGIRR SLC10A3 SMAD7 SNAPC4 SPATA2L SYTL2 TESK2 TFRC TGIF1 THAP11 THOC1 TM7SF3 TOPORS TPTE TRAF5 TRAPPC12 TRIP10 TSEN2 ZMYM3 ZNF160 ZNF212 ZNF580 ZNF721 ZXDC

Set: monorden-1057
